Organism: Homo sapiens
Source: Enrichr library LINCS L1000 Chem Pert Consensus Sigs
Set type: genes differentially expressed after treatment with a drug or compound
Resource: https://maayanlab.cloud/sigcom-lincs/#/Download

Up-regulated or higher (247):
PSCA, DNM1L, EIF1AY, TUBB2A, CXCL14, ODC1, SKAP2, PPP2R3C, ADIRF, MYLK, RP2, UPK1A, CSRP2, SDC1, EGR3, RASA4, MOXD1, TXNDC9, G0S2, TMEM255A, ZFPM2, SCRG1, METRN, DSP, CDC25B,
SYNM, KIF14, PDGFA, TMEM176B, SERPINE2, WDR43, CD44, EDNRB, NPIPB3, MAD2L1, KRT15, KLF2, TMEM176A, UBE2C, ESD, POLR2I, ICAM2, NTRK2, MGP, CYBA, PPP1R12A, MT1F, DKK1, SHCBP1, CXCL12,
HAT1, RCAN2, FHL1, OLFML3, FXYD2, GPR183, CCN1, IL7R, MT1X, E2F2, AKR1B1, ADD3, EAF2, RHOH, COL6A2, DEFB1, CX3CR1, UCHL1, CHIT1, CSRP1, OLFM4, CRIP1, TCEAL9, DMBT1, LMOD1,
FABP4, SEPHS2, BEX4, ACTA2, VTI1B, BLNK, PRKAR2B, CDC20, PDLIM4, DLD, SCGB2A2, EPHX2, RAI2, ACTG2, EGR1, DPT, AQP1, DMAC2L, KRT13, MXRA7, PAQR3, TP63, FRZB, HOPX, ADAT1,
CCL21, GPNMB, SFN, CALML3, C1S, CYP1B1, PCSK1N, STUB1, ORC1, TNFAIP6, NR3C1, CLU, HIGD1A, LTF, IL18, PSMG1, ADAMTS1, KRT81, BTG2, LAMTOR3, TACSTD2, ENPP4, ADH1B, LMCD1, COL14A1,
LAMP3, C4BPA, GTPBP8, CDKN2A, IKZF1, CHI3L1, GRB7, BBOX1, METAP1, DCXR, MYH11, SFRP1, PLTP, KRT14, CETN2, SCG5, CSTA, CXCL2, VPS35, CCNF, S100A2, FABP5, CKAP4, CCL19, THAP11,
GATM, PPP1R3C, EIF4E, SLC43A3, NR4A1, LY6D, ID1, BANK1, BHLHE41, STK17A, CD59, PAK1, JCHAIN, CD79A, LGALS1, GPM6B, CHAC1, MLF1, IL13RA2, AKR1B10, CD40, FGFR3, GCA, NFATC3, CA2,
SERPINB5, MFAP4, NPY1R, KRT5, SGCB, SPINK1, VRK1, MMP7, PFN2, CH25H, CP, SLC38A1, MALL, RCAN1, GAPDH, DCK, OAT, PHYH, APOBEC3B, BDH2, SPIB, COMMD8, SCGB1D2, ELF3, ID3,
SSX2IP, SMAD1, GSTP1, ADH5, HPRT1, TLR4, ACAT1, POU2AF1, CPA3, LTBP1, CRISP3, SRPX, ID4, ANXA1, PPAT, CLGN, ACKR1, KCTD12, CXCL5, BBX, SLIT2, C7, LRRC17, TSPYL5, LY75,
ING3, TSC22D1, TPBG, LAMP5, COG5, KRAS, CRYAB, AKIRIN1, RPL39L, LPAR1, SCN3A, GREM1, NME4, PCOLCE2, HLTF, VAT1, CDH1, GEM, IL1A, TCF21, JPT1, COL6A1

Down-regulated or lower (245):
AACS, ABCG1, ABHD4, ABLIM1, ACAT2, ACKR3, ACSL1, ADAM22, ADCY1, ADGRE2, ADGRE5, ADGRG6, ADRB2, AGRN, AHNAK, ANGPT2, ANGPTL2, ANOS1, APEX1, ARHGEF12, ARL6IP5, ASS1, ATP9A, AUH, AVL9,
B4GALT1, BCAM, BCL11A, BMP7, BST2, CALR, CAPN2, CASP10, CCDC86, CCNL2, CD163, CD46, CD55, CDH17, CELF2, CHP1, CHST1, CITED1, CLDN1, CNIH1, CNPY3, CNTNAP2, COBL, COL11A1, COL4A2,
COL5A1, COL9A2, CSAD, CSF1R, CUX1, CUX2, DAPK1, DDR1, DGKD, DLK1, DNMT3A, DOCK9, DTX4, ECPAS, EIF2S3, ELMO1, ELOVL5, EPS8, EPYC, ERBB3, EXOSC4, FAM13A, FBN1, FHL2, FMO3,
FN1, FNDC3B, FSTL3, FXR1, GABRE, GBP2, GMCL1, GNA11, GNA15, GNAI1, GNAO1, GPA33, GPC3, GSDMB, GSN, HERC1, HGSNAT, HLA-B, HLA-C, HMG20B, HMOX1, HPCAL1, HSPA6, HSPA8, HSPG2,
IARS2, ICAM1, IDE, IFITM1, IL27RA, IL32, ISG15, ITGA5, ITGAE, ITPR3, KCND3, KDELR1, KRT18, L1CAM, LAMA5, LETMD1, LGALS3BP, LGR5, LIMS1, LOX, LY6E, LYN, MAGED2, MBOAT7, MCOLN1,
MEIS2, MGLL, MID1, MKNK1, MMP11, MUC1, MVP, MYCN, MYO5C, MYOF, MYRF, MZF1, NCF2, NEK3, NELL2, NMNAT2, NOL3, NRN1, NVL, OAS3, OLFM1, OPN3, OSBPL10, OSBPL3, OXA1L,
P3H2, PAN2, PAX6, PDE10A, PDGFC, PDHX, PDZD2, PERP, PHACTR2, PHLDA2, PI4KA, PIEZO1, PIEZO2, PIK3C2B, PIP5K1B, PLAC8, PLK2, PON2, POR, POSTN, PPBP, PRKCA, PRKCB, PRKCI, PRKCZ,
PRODH, PRSS21, PSMB8, PTPRE, PXDN, RAB15, RAD21, RAD23B, RALYL, RBFOX1, RBM34, RERE, RETREG1, RETSAT, RGCC, RNF128, RTN2, SCD, SCD5, SEMA3B, SEMA3C, SERINC5, SH3BP4, SHTN1, SIDT2,
SLC1A1, SLC25A6, SLC2A1, SLC2A3, SLC35E2B, SLC6A6, SLC7A7, SLCO4A1, SMC1A, SNAP25, SOCS1, SOX11, SPOCK1, SPTBN1, SPTSSA, STMN2, SYBU, TAP1, TARBP1, TBC1D4, TEX2, TFF1, TFF3, TGFBR2, TGM2,
TIMM9, TKT, TM4SF1, TMEM123, TMEM135, TMEM259, TNFSF4, TNS3, TOX3, TP53I3, TRAF5, TRH, TRIM16, TTC3, TYRO3, UBR4, VSNL1, WWC3, YME1L1, ZNF638

Gene list: T-5224
